LJP005 MCF7 3H-radicicol-0.12
Homo sapiens, Enrichr library LINCS L1000 Chem Pert

Set type: genes differentially expressed after treatment with a drug or compound
Resource: https://clue.io/

Up-regulated or higher (66):
LYZ, FN1, PHKA1, SDC1, CFD, GPM6B, KLHL21, GUSBP3, FST, MYLK, IGL, HSPA1A, FEZ2, EIF5A, JCHAIN, IFRD1, SPON2, HSPA8, TFAP2C, KCNN4, TBL1XR1, CD320, IKZF1, HNRNPH1, TMSB15A,
AKAP12, SPARC, ARID4B, CXCL14, SPTBN1, NEAT1, EIF2S3, HSPA6, IL7R, NFIB, SLC12A2, TMPO, FCGBP, CRIM1, HSPH1, MXRA7, IRF4, SRPX, DNAJB1, JUN, SLC6A8, ASNS, PROM1, LIMCH1, GOLGA8B,
SRSF6, CHAC1, CADM1, ZFP36L2, MEF2C, DUSP22, OGT, GOLGA8A, DDIT4, CASP2, TPM2, KRT14, SOX9, MYBPC1, ENPP2, NPRL2

Down-regulated or lower (44):
- FAP (fibroblast activation protein alpha)
- MCOLN1 (mucolipin TRP cation channel 1)
- IFIT1 (interferon induced protein with tetratricopeptide repeats 1)
- IFI44L (interferon induced protein 44 like)
- DAXX (death domain associated protein)
- CES1 (carboxylesterase 1)
- SCGB2A1 (secretoglobin family 2A member 1)
- DNAJC12 (DnaJ heat shock protein family (Hsp40) member C12)
- LPL (lipoprotein lipase)
- LAPTM4B (lysosomal protein transmembrane 4 beta)
- GRIA2 (glutamate ionotropic receptor AMPA type subunit 2)
- ASPN (asporin)
- WT1 (WT1 transcription factor)
- MPP1 (MAGUK p55 scaffold protein 1)
- RBP1 (retinol binding protein 1)
- GNAI1 (G protein subunit alpha i1)
- VCAN (versican)
- BHLHE40 (basic helix-loop-helix family member e40)
- CNR1 (cannabinoid receptor 1)
- YTHDF1 (YTH N6-methyladenosine RNA binding protein F1)
- FADS1 (fatty acid desaturase 1)
- CITED2 (Cbp/p300 interacting transactivator with ED-rich tail 2)
- SERPINE2 (serpin family E member 2)
- COL5A1 (collagen type V alpha 1 chain)
- UPK1B (uroplakin 1B)
- BEX1 (brain expressed X-linked 1)
- SPINK1 (serine peptidase inhibitor Kazal type 1)
- HBD (hemoglobin subunit delta)
- INSM1 (INSM transcriptional repressor 1)
- RSAD2 (radical S-adenosyl methionine domain containing 2)
- SQLE (squalene epoxidase)
- CPM (carboxypeptidase M)
- PDZK1 (PDZ domain containing 1)
- PDZD8 (PDZ domain containing 8)
- THBS1 (thrombospondin 1)
- PCK1 (phosphoenolpyruvate carboxykinase 1)
- IGF2BP2 (insulin like growth factor 2 mRNA binding protein 2)
- ISOC1 (isochorismatase domain containing 1)
- ITGBL1 (integrin subunit beta like 1)
- F3 (coagulation factor III, tissue factor)
- PDE8B (phosphodiesterase 8B)
- SERPINA5 (serpin family A member 5)
- NREP (neuronal regeneration related protein)
- SLC39A8 (solute carrier family 39 member 8)
